Silenced gene: TMEM44
Species: Homo sapiens
Database: CM4AI KOLF21J CRISPRi Gene Perturbation Atlas, Harmonizome

Up-regulated genes (261):
MAP4K1, PRDM7, SLC24A3, CMC1, RPL8, CD151, GJD2, SMIM43, KLHL41, ASCL5, KCNC2, TCAP, MAP3K7CL, RFPL3, XKR3, CSF3R, RHOJ, NOBOX, HBM, SLC17A8, GPS1, MORC1, GLYAT, ESX1, TCEAL1,
ST6GALNAC2, LRRC24, ALDH3A1, FTCDNL1, PLPPR4, ZNF134, RGPD3, SYT15B, TMEM176A, SIGLEC11, OR10G3, GML, BBX, SAA4, CES5A, SLC45A2, WFDC13, AGTPBP1, FANCD2, CA6, ZNF324, TBC1D1, H3C14, RPL26, AKR1C4,
PAGE4, CXorf65, CDX1, UGT2B4, PLXNA3, TEX29, ZFP30, WDR73, GATA2, RNF151, ZNF503, CLCNKB, MLYCD, ZPLD1, UGT2A1, DYNC2I2, H2BC1, FMO2, SLC26A9, SH3TC2, CPLX3, EFHD1, SLC22A10, BIRC7, CCNB3,
C7orf57, UBE2K, CALM2, CLDN9, DDIT4, SPRYD7, DHH, KRT13, ACE2, CISH, S100A1, SLC25A53, SHTN1, CCDC89, RIDA, MSLN, MAGEB17, FOXA2, SLC30A3, TRAPPC2L, STMN4, TEKT2, DSPP, ADSS2, PRSS21,
NTAN1, SLC17A4, SHOX, RAET1E, CLCA1, SFTPB, OR14A2, GSTT2, CIMAP1D, TMIGD2, EIF2S3B, PLA2G4C, MS4A6E, HRG, KCNT1, KLK3, LRTM3, CFP, FADS6, SLC25A34, SEC22B, CCN6, COX7A1, GOLGA8K, ANXA9,
WFDC6, CFAP99, PAPOLB, SCTR, BSX, DNAJB13, SGPP2, CLEC18A, LSP1, SMPD1, TRIM15, DHTKD1, OR51M1, GJB1, FETUB, MARCO, RBM41, PODN, TMEM121, EFCAB12, SGCA, NUTM2D, SLC10A6, TMEM97, PGA3,
ACKR5, OR13A1, ADGRE3, PSORS1C1, BOLA2, H2BC3, NPTXR, ART1, MYLK2, SP100, H2AC25, LRRC31, GMFG, CHRNA6, TRPC5OS, CNTNAP4, ANKZF1, HMX3, ORM2, CYP2A6, SLC4A1, GSR, TAF13, ZACN, ITGAX,
CIBAR2, IL1B, C4A, GGT5, DDX43, CLDN14, OR6B1, MAGIX, ZBTB6, AHSP, SPACA5, PRB2, MYO16, GH2, CCNO, HNF1A, G6PC1, CTIF, TMPRSS12, LMX1B, HORMAD1, TNFSF10, BRIP1, HS3ST6, OR52K1,
MPP4, TF, SLC11A1, CLCA2, F7, IL25, CCDC81, TRIM31, IRF5, ERMP1, NLRP6, ARGFX, CALHM1, LMCD1, C6, PTH2, H2BW1, ZNG1C, HSD17B13, TRAF5, TEX26, NR1I3, HBA2, KHDC3L, FMR1NB,
C9, ALLC, HMGCLL1, LOC102723564, HBB, MS4A12, OR2A5, TMEM86A, SERPINB8, TG, CLEC5A, GNE, OXGR1, SCNN1G, RBBP4, UBE2U, CSTA, FPR2, GJB3, RARB, SAXO3, PRSS55, UGT2A3, HPS3, C6orf118,
CRYGA, LOC114841035, TEKT5, KRTAP5-2, ABCB10, EPO, KAT2A, CHST5, ZDHHC9, NPPB, SLC22A7
